Organism: Homo sapiens
Source: Enrichr library LINCS L1000 Chem Pert
Set type: genes differentially expressed after treatment with a drug or compound
Resource: https://clue.io/

Up-regulated or higher (66):
- ADRA2A (adrenoceptor alpha 2A)
- ZNF451 (zinc finger protein 451)
- ASB4 (ankyrin repeat and SOCS box containing 4)
- COL19A1 (collagen type XIX alpha 1 chain)
- GTF2H2B (general transcription factor IIH subunit 2B (pseudogene))
- ADH5 (alcohol dehydrogenase 5 (class III), chi polypeptide)
- HBS1L (HBS1 like translational GTPase)
- ADRA2B (adrenoceptor alpha 2B)
- DDB2 (damage specific DNA binding protein 2)
- SLC5A6 (solute carrier family 5 member 6)
- BTF3P11 (basic transcription factor 3 pseudogene 11)
- ANP32A (acidic nuclear phosphoprotein 32 family member A)
- TBC1D16 (TBC1 domain family member 16)
- GORASP2 (golgi reassembly stacking protein 2)
- AP2S1 (adaptor related protein complex 2 subunit sigma 1)
- ZNF787 (zinc finger protein 787)
- YJU2 (YJU2 splicing factor homolog)
- ATP2B1 (ATPase plasma membrane Ca2+ transporting 1)
- ALDOB (aldolase, fructose-bisphosphate B)
- ATXN10 (ataxin 10)
- ARID5B (AT-rich interaction domain 5B)
- FMO2 (flavin containing dimethylaniline monoxygenase 2)
- CCHCR1 (coiled-coil alpha-helical rod protein 1)
- BUB1 (BUB1 mitotic checkpoint serine/threonine kinase)
- PLS1 (plastin 1)
- IFNA2 (interferon alpha 2)
- BCAP29 (B cell receptor associated protein 29)
- PPFIBP2 (PPFIB scaffold protein 2)
- CYTH1 (cytohesin 1)
- GLP2R (glucagon like peptide 2 receptor)
- ABHD2 (abhydrolase domain containing 2, acylglycerol lipase)
- LGI1 (leucine rich glioma inactivated 1)
- TRIM13 (tripartite motif containing 13)
- FAM20B (FAM20B glycosaminoglycan xylosylkinase)
- ZNHIT3 (zinc finger HIT-type containing 3)
- CTSE (cathepsin E)
- CCDC144A (coiled-coil domain containing 144A)
- BEND5 (BEN domain containing 5)
- LAP3 (leucine aminopeptidase 3)
- CD40 (CD40 molecule)
- GRM5 (glutamate metabotropic receptor 5)
- TIPARP (TCDD inducible poly(ADP-ribose) polymerase)
- RASA1 (RAS p21 protein activator 1)
- ARFIP1 (ARF interacting protein 1)
- EPS15 (epidermal growth factor receptor pathway substrate 15)
- BCL6 (BCL6 transcription repressor)
- HS3ST3A1 (heparan sulfate-glucosamine 3-sulfotransferase 3A1)
- DYRK1B (dual specificity tyrosine phosphorylation regulated kinase 1B)
- CREB3L1 (cAMP responsive element binding protein 3 like 1)
- CCL11 (C-C motif chemokine ligand 11)
- NFIB (nuclear factor I B)
- FBXO21 (F-box protein 21)
- SOX11 (SRY-box transcription factor 11)
- ZWILCH (zwilch kinetochore protein)
- BCAN (brevican)
- EDA (ectodysplasin A)
- ZWINT (ZW10 interacting kinetochore protein)
- ERG28 (ergosterol biosynthesis 28 homolog)
- NPHP4 (nephrocystin 4)
- CEMP1 (cementum protein 1)
- NOL3 (nucleolar protein 3)
- ITGB4 (integrin subunit beta 4)
- BTBD2 (BTB domain containing 2)
- CPOX (coproporphyrinogen oxidase)
- RASGRF1 (Ras protein specific guanine nucleotide releasing factor 1)
- TBX10 (T-box transcription factor 10)

Down-regulated or lower (40):
UGCG PRPF18 BHLHE40 AMOT AGXT DPY19L2P2 KCNJ12 MVB12B LRTM1 ABCC5 HUS1 DIP2A OR7A5 BTBD7 DPT CENPC NOS3 XBP1 NALF2 ARHGAP35 SPIDR ULK2 ANGPT2 SH3BP5 CDK16
PYY CALU CSTF1 OGDH CD7 NOX4 CARMIL1 PGGT1B ALDH3A2 KNOP1 KAT8 NUCB1 HCG4B GTSE1 GJB3

Gene list: CPC005 A549 6H-hydrocortisone hemisuccinate-10.0
